Set: SIN3A Silencing - siRNA human GSE38956 sample 3038
Species: Homo sapiens
Database: Enrichr library Gene Perturbations from GEO
Study: GSE38956
Set type: genes differentially expressed after knockdown, knockout, mutation or overexpression of the named gene
Resource: http://www.ncbi.nlm.nih.gov/geo/

Up-regulated or higher (258):
MLF1, C1orf52, ZNF224, PIGH, NDUFB6, SNORD116-26, GUK1, PIP4K2C, ARG2, MCFD2, SYNJ1, IPMK, ORMDL2, OCIAD2, CWC15, CALB2, COMMD1, HABP4, PFDN4, AMN1, TRIM61, MARK3, TENT4B, FMNL2, EMC8,
ACTR6, SETD3, IFT57, ARPC5L, F3, FBXO32, BEX5, POLR1F, AKAP12, PDLIM5, TMEM50B, CRY1, ZSWIM6, MICAL2, ETFDH, JPT1, DNAJB6, CHMP2B, FAM177A1, UBALD2, JMJD6, MOB4, MPZL3, NDUFAF2, RAI14,
EPB41L4A-AS1, ELAVL1, KLHL7, TMEM50A, CAMSAP1, DYNLT3, C10orf88, MAP1LC3B2, TAF13, GOLT1B, TSLIG1, NEK7, PI3, SLC38A9, SLC31A1, CIB1, B3GNT5, NDUFA13, ERI1, UQCC5, MORN2, SEMA7A, LYSMD3, ACTR1A, RNF19B,
FAM162A, RAP1B, SCARNA7, FAHD2B, TAX1BP1, PGM3, NDUFA12, ACADSB, KLHL36, LACTB, CASP3, TMEM147, SLC61A1, PAPOLG, FAM174A, MICA, POLB, SNHG12, HOOK3, MED10, EIF1B, CLDND1, STX12, RASA2, CCDC167,
RO60, DUSP10, SBNO1, RIT1, KDM7A, HIVEP2, CETN2, MIR520C, ACSL5, IL1A, BMAL2, MCCC2, NDUFA2, CXCL8, PSMA5, GPN3, MIR2110, CRIPT, SNORA73A, LMBRD1, RNU4-2, BAIAP2L1, CFAP36, FLNB, ATP6V0D1,
GADD45A, SERPINB9, PDE6D, PNP, ZNF847P, EMP1, OXNAD1, RAB14, CAPRIN2, IFI27, TMC7, TSLIG3A, PPP2CB, RICTOR, HSD17B10, SMAD3, ZNF805, SAR1B, GSTM3, KLHDC10, FLJ43315, CCDC112, SHCBP1, LCMT1, KGD4,
POLR3A, NTAN1, BRI3, HADHB, PRSS3, HMOX2, NAXE, TXNL4A, EZH1, TRAPPC6B, SCYL2, LYPLA1, SIKE1, PRSS3P2, ERICH1, MRPL1, YAE1, ASAP2, MIGA1, GPR15, ARL6IP1, LSM10, CIRSR, CEP15, LYAR,
AP1S2, MRPL46, HSDL2, SLC9A7, EMC3, IFRD1, ATOX1, RAB21, MSL3B, KATNA1, RP2, GPR160, SRP54, SEC11C, CHCHD1, ZSCAN16, ATP6V1D, EVI5, DEFB1, CCDC88C, PSME4, JAZF1, SC5D, UBE2W, TRAPPC1,
SPANXN4, EEA1, YPEL5, H2AC14, TMEM60, TIGAR, CDK7, KIFAP3, ZUP1, UBR3, AAMDC, NDUFA5, COG6, RDX, DRAP1, HEATR5A, PSMD8, DNAJB1, ATP5PB, LIN7B, FST, IL1RAP, PNPLA8, UCHL3, S100P,
CDK8, SLC25A51P1, KIF3A, NAA20, RNF141, EIF4E2, GLA, PEX19, MPZL2, SNORD73A, COX5B, CHORDC1, MIA3, LYZL2, STK26, ISCU, FKBP14, MAPRE1, TOMM34, ITGA2, MPC1, CHUK, AKR1B10, SNORD116-6, WBP2,
ATG16L1, COPS2, PLA2G10, TBC1D7, AP1S3, SNRNP27, SELENOS, STYX

Down-regulated or lower (342):
ACADM, ACSL4, ADAM28, ADGRF3, AGMO, AGR2, ANAPC16, ANKRD31, APOL1, ARHGAP11B, ARL6IP6, ARSJ, ATAD2, ATE1, ATF1, ATF7IP, ATP2B1, ATP6V1A, ATP9A, ATRX, B3GALNT1, B3GALT5, BAZ2B, BBS10, BBX,
BRCA2, C22orf46P, C5, C6orf62, CADPS2, CAMK4, CANX, CARNMT1, CBX5, CCDC14, CCDC171, CCDC18, CCDC25, CDC40, CDC6, CDCA7, CDCA7L, CDK6, CENPBD2P, CEP57, CFH, CFHR1, CFI, CFTR, CHAF1B,
CHRAC1, CILK1, CIP2A, CLEC2D, CLGN, CLOCK, CNTLN, CNTNAP3, COBLL1, CP, CSN3, CXCL6, CYP2C19, CYP4V2, CYTH3, DARS2, DDX60, DEPDC1, DERL1, DHFR, DIPK2A, DNAJC10, DNAJC3, DPY19L2P2, DPYSL2,
DSC3, DSEL, DTL, DZIP3, E2F8, ECHDC1, EDEM3, EIF2AK2, EIF4EBP2, EIF4H, EMP2, EPHA3, ERLIN1, EXOSC3, FAM111A, FAM111B, FAM149A, FANCD2, FANCI, FBXO4, FGFR2, FIGN, FLJ32742, G3BP1, GBE1,
GEN1, GINS1, GJA1, GLIS3-AS1, GNB4, GOLIM4, GPRC5D, GPX8, GTF2H3, GTF3C6, GUCY1A1, GULP1, H1-1, H1-3, H1-4, H2AC8, H2BC10, H2BC12L, H2BC5, H2BC8, H3C7, H4C2, H4C3, H4C4, H4C5,
HACD2, HAUS6, HAVCR1, HCCS, HELLS, HENMT1, HMG20A, HMGN2, HNF1A-AS1, HNRNPH1, HSD17B4, HSPA5, HTATSF1, IARS1, IARS2, IBTK, IFI44, IFI44L, IFIT1, IFIT5, IFNE, IGFBP3, IL20RB, IL6ST, ING3,
IQGAP2, ITM2A, JPT2, KAT2B, KCNMB3, KCNT2, KCTD3, KIR2DL4, KRCC1, KRTAP10-4, LEO1, LINC00326, LINC02076, LMNB1, LOC100131792, LOC100287896, LOC101928673, LOC1720, LOC388022, LRIG3, LRRC36, MAD2L1, MAP2K6, MAPDA, MAT2B,
MBNL3, MBOAT1, MCM6, MDM2, METTL25, MIR103B2, MIR31HG, MLH1, MLH3, MMP7, MOB1A, MOGAT1, MPHOSPH9, MSH3, MTMR12, MTUS1, MX1, MYEF2, NAALADL2, NBN, NHLRC2, NHLRC3, NMI, NREP, NSRP1,
NT5C3A, NUBP1, NUCKS1, NUDCD2, OARD1, OCLN, OLFM4, ORC6, OSTC, OXCT1, PALMD, PARP14, PCDHA5, PCDHA6, PCDHA8, PCNA, PDIA4, PGAP3, PHF14, PIK3C2G, PLCH1, PLEKHS1, PLK2, PLOD2, POGLUT3,
POLA1, PPP1R3C, PRIM1, PRKACB, PROM1, PRPS2, PRRC2C, PRTFDC1, PS1TP4, PSMA2, PSPH, PTPRR, RAB27B, RABGAP1L, RAD50, RANBP17, RARB, RARRES1, RBBP8, RBM3, RBM43, RCBTB2, RCN1, RERGL, RFC3,
RMI1, RNF128, RNU2-1, ROR1, RPN2, SACS, SAMD9, SAMD9L, SAMTOR, SCIN, SCN9A, SELENOP, SEMA3E, SEMA6A, SERPINA1, SGCB, SH3BGRL2, SHTN1, SIN3A, SKP2, SLC2A12, SLC39A8, SLC40A1, SLC43A3, SLC44A5,
SLC4A4, SLCO4C1, SLFN11, SMAD1, SMARCA2, SNORD25, SNORD53, SNORD59B, SNX10, SPP1, SPTSSB, SRBD1, STAG1, STAM2, STARD7, STC1, SUPT16H, SYNCRIP, SYNE2, TAAR3P, TAF1B, TAF9B, TBC1D5, TCF12, TCP11L1,
TEX9, TGFB2, THBS1, TLR3, TMEM14EP, TMEM87A, TMPO, TMX1, TNFSF10, TOPBP1, TP53, TPT1-AS1, TRHDE-AS1, TRIM13, TSN, TSPAN12, UCHL5, UGT2B7, UMPS, UNG, USP13, VEPH1, VRK1, VTCN1, WASHC5,
WDR72, WDR76, XAF1, YWHAH, ZBTB1, ZDHHC21, ZFX, ZNF33A, ZNF33B, ZNF503-AS2, ZNF518A, ZNF572, ZNF626, ZNF717, ZNF780B, ZWINT, ZZZ3
